Gene list: ERCC2
Species: Homo sapiens
Database: Harmonizome dataset CM4AI KOLF21J CRISPRi Gene Perturbation Atlas
Description: excision repair cross-complementation group 2. The nucleotide excision repair pathway is a mechanism to repair damage to DNA. The protein encoded by this gene is involved in transcription-coupled nucleotide excision repair and is an integral member of the basal transcription factor BTF2/TFIIH complex. The gene product has ATP-dependent DNA helicase activity and belongs to the RAD3/XPD subfamily of helicases. Defects in this gene can result in three different disorders, the cancer-prone syndrome xeroderma pigmentosum complementation group D, trichothiodystrophy, and Cockayne syndrome. Alternatively spliced transcript variants encoding different isoforms have been found for this gene. [provided by RefSeq, Aug 2008] (NCBI Entrez Gene Database, 2068)
Set type: gene perturbation
Association: gene-gene perturbation associations by differential expression of gene A following perturbation of gene B
Measurement: gene expression by RNA-seq

Increased expression (289):
PSD TCL1B EBF3 GRIN3B ZNF841 VSTM5 MXRA8 SPATA2L SMIM10 IGSF23 GPATCH11 CACNG2 DNAH2 HRH4 ZNF541 MAPK15 ANKRD31 CYB561D1 CNTNAP4 ZNF536 MAP3K6 SLC47A2 TPTE2 ETFBKMT UBA7
DGKG GTF2IRD2 PNMA8C BCL6B H3C14 GRIN2C TBC1D3L UBXN10 TIMP4 MITF ADGRE3 SERPINE3 OR4D9 DEGS2 ECEL1 ERN2 SPHK1 PON1 FAM181B CSRP3 NAPSA FGF20 SLC5A2 RP1L1 VSTM2B
ADAMTS9 ROBO4 MYOM3 CD14 PLIN1 TMC2 ADTRP TCAF2 TNFAIP6 RAB24 SUSD2 UBE2A TMEM217 USP54 ARSI SNPH ZNF556 TAS2R13 LYNX1 KIAA2012 CCDC63 GSTM2 CCL5 LRRC56 DCUN1D5
IL2RG ARHGAP30 HIPK4 LBP CPB2 KCNRG GNAT1 TBC1D3I LMNTD1 PIRT ASB9 DOK7 ABCA9 C4orf50 TUBA4B SOAT2 BEST2 GDF6 DNAL1 STARD6 HIVEP3 DUSP8 ALX3 IRF2-DT LOC124906010
CCDC194 H3C13 CTXND1 TMEM238L ZNF723 TAFA3 ANKRD40CL DEPP1 STING1 CES4A OTOA BARX1 TACR2 NPFF RNASE4 ACTL10 ZNF436 ZNF99 SCARA5 CD79A NTRK1 MEI4 ZNF287 AGTR1 LURAP1L
SOX7 SOX2 PRB2 WSCD2 SLC9A2 PDE1B BHLHA9 AWAT1 OR2AT4 FCER2 OR8D4 CD48 AMBP TNFRSF18 VIT CFAP99 CACNA1G PDE6H PCDHGB7 HPD TDRD10 FAM177B ABTB1 RINT1 SLC6A13
BAIAP2L2 ARG1 CDH10 TRIM50 ENTPD8 PCDHGA7 APBB1IP SPATA45 SCT SLC7A9 IL17REL MYF5 SEMG1 IGFBP4 TCEA3 ERICH6 TRHR DNAH12 C6orf163 ZDHHC11B BTNL8 DPRX TIGD3 C2orf66 SERPINA5
IL19 INSL6 GPR146 SERPINB8 KCNA7 ESPNL MEIS1 C10orf105 EOMES TMEM255B ZPBP MB FCER1G GOLGA8O ITGAL ADAP1 RAB27B UPF2 NRIP2 ZFP92 NTF4 TEX11 SVOP APOBEC2 EPHA5
GLRB RASL11A TPPP3 MORN5 HIGD2B AKR7A3 CHST1 LAG3 TRAM1L1 ANKRD7 PRAP1 CNDP1 NAT16 ZNF396 CLPSL1 KCNK13 CBFA2T3 KIF12 PSORS1C1 TMEM45B TMEM81 NKPD1 TNMD MMP19 WNT5A
GREM1 SDSL TGM1 GABRG1 CYP3A43 HNRNPH2 TEX36 CROCC2 ADIRF LKAAEAR1 WNK4 NEUROD2 ANKRD62 ACADL TMEM150B SERPIND1 LRRC36 FGF4 MRPL42 PMEPA1 OTX1 DKK2 NLRP7 MROH2A ANKRD33
CARD9 PRAM1 UPF3B STRIP1 RNF115 URM1 LNX2 NRARP SLC9A9 DGKH FUBP3 APBA2 COL18A1 GPR137 CALML4 POU2AF3 SLC19A3 TUBB2B HOOK1 VIPAS39 THAP4 FTO SARNP RGL2 CCNB1IP1
TPM2 GCAT EPB41L5 ABCF3 SEMA4B REX1BD PIN4 DDX39B THG1L UTP25 MUS81 ABI2 RPS9 ISG20

Decreased expression (162):
DNAH5, RTN1, EHD2, CNOT9, BET1L, TMEM185B, FSD2, PRSS12, UTP6, DPYSL5, GINM1, TRIM47, PLP2, MGARP, ANKRD46, KRTAP13-4, ENDOD1, CMPK1, PLCE1, SNX14, ADPRHL1, SLIT2, SIK1, RAB31, ZNF792,
C19orf38, POLA2, CENPP, RBM11, SAMD14, ZNF283, SVEP1, SNX27, PRR19, LIPH, PPARGC1A, OLFM3, SLC15A1, TNKS, CDNF, ZNF462, CDKL4, FAM133A, HMGCL, GHRHR, SLCO2B1, FYB2, CALR, CSDC2, RELT,
GRK7, NUTM1, ZNF624, SLC22A31, PINK1, POU6F1, LHFPL4, CFAP91, AGER, NEXMIF, NHSL3, H2BC26, CAV2, HLA-DQB1, LOC124904542, SLA2, PTCH2, NUP58, TTLL13, LRRC42, CCN3, PCDH20, PRDX4, CAVIN1, SFT2D3,
DCUN1D2, ATF7IP2, WDR91, TMEM54, KCNC1, ATP5PO, STS, NEMP2, SH3BGRL2, OXCT1, ZC3H12B, PSENEN, ODAD2, RING1, RRAS2, KDELR2, D2HGDH, HEATR4, ADAMTS13, KCND2, TPRG1, MANBAL, OXSM, ZFP1, CRYAB,
RPP14, CELSR3, STARD8, CDH23, FAM234B, BATF3, BCO2, NDST3, PPP1R42, FAM86B1, OPN1SW, XKR5, POLG2, CNBD1, SLC52A3, MADCAM1, GBA1, SERP2, OTUD7A, NR1D2, MTRES1, MDN1, POLR2B, CRKL, PTTG1IP,
REXO2, SDHAF2, PSMD7, LHPP, AKTIP, OTUD3, ACTR5, NUP188, HUWE1, ZDHHC24, SRD5A1, ARHGAP10, CENATAC, PPP1R16B, DSC3, ITPRID1, SLC7A14, DKKL1, AGA-DT, CSRNP1, DPYS, BTK, FBXO6, PPP1R9B, ACMSD,
ALDH1A3, LCA5L, IL17D, NATD1, CNBD2, CACNG4, ZNF749, TGFA, FAM162A, EIF3I, DHX38, PRDM4
